Organism: Homo sapiens
Source: Harmonizome dataset LINCS L1000 CMAP Chemical Perturbation Consensus Signatures
Set type: small molecule perturbation
Association: gene-small molecule associations by differential expression of gene following small molecule perturbation
Measurement: gene expression by L1000 assay

Increased expression (157):
P4HA2 NR5A1 MTMR10 CASP2 NSDHL OMP PCDHA10 LIPG RGS11 MT2A RASL10A DRD3 INSIG1 ZBTB16 MT1X ZFP36L1 DHCR7 CNTN2 CRACDL COPG1 UBFD1 C1orf50 DENND2D P2RX6 TXNIP
OPN1SW LINC00574 MVD ECM1 ST3GAL1 SHH GCAT VPREB3 LDLR PTPRS SLC25A42 HSD17B14 SLC2A4 SMAD9 KCNAB3 NACAD PDCD1LG2 RCVRN TRIM38 SH2D3C CRYBA2 CSRP1 ADGRB1 SARDH ERICH1
MC3R AGRP C22orf31 PIN1P1 AVPR2 KRT84 FOXB1 IPO13 ISG20L2 SEMA3D INHA GRIN2D PPP1R37 MLN GOLGA2 CYP51A1 DCAF4 KIF26B ARHGDIG ADORA3 NEUROG3 HOXD13 PRAMEF12 NMUR1 FDPS
OPRD1 CKMT2 GALNT8 DRD4 PPY2P TOP3B OR10J1 GPR37L1 PLSCR2 CCT8L2 AREG PRSS50 TACR1 SYNGR3 SMG6 PODXL2 RXFP3 ASIC4 LRIT1 HOXB8 TRIM15 ZFR2 RGS12 KCNE1 LRP8
PGPEP1 DPEP1 ELOVL1 SRPK3 OPRL1 ADAMTS12 NT5DC3 HEYL PIK3CG DOK3 FAAH CTNNB1 ETV2 ITGA7 GRIA4 QPCTL SOX1 CALCA MT1HL1 PCYT2 ADAM9 PCDH9 TGFB1I1 TSPAN14 TAB1
KRT33A DUSP21 COLGALT2 FADS1 PGM5 KRT3 RHBDF2 ABL2 NTN3 GLUL BLK FGF8 ZNF500 SLC38A7 GPR173 TULP1 RO60 PSPN CCAR2 SH3TC2 CACNA1B HNRNPL ULK4 C1QTNF1 PLA2G15
GRK1 EPHB1 TACR3 MYH13 CHIA MITF CHRD

Decreased expression (87):
TARBP1 NFATC3 DHX32 CHN1 ZDHHC6 PARP16 CITED2 TSHZ2 PEX1 RALGPS1 SLC25A14 ZDHHC13 CCT4 CTAGE9 CD1A ARPP21 CLC DOLPP1 VIPR1 MDFIC DNAH7 EPB41L4B MAP2K6 CDS1 ZFAND5
VPS26C PMPCB PRIM1 DPY19L2P2 IKZF2 DNAI7 RPA3 TCF7L2 BBOF1 TESPA1 BCCIP YWHAQ DIRAS2 EXPH5 STAC SLC18A2 COX10 EFHC1 UFC1 TMSB10 ERCC8 CHP2 BTBD3 FAM32A ZNF175
HESX1 SLC17A4 IFT81 WNT5A DUSP1 IMPA2 EIF2S2 COX8A ALOX15 RPL37A MARCHF3 CEP43 PTGER2 FCER1A ABI2 RAD52 PRKG2 CFAP70 TMPRSS4 YWHAE STON1 ZNF33B CA2 U2AF1 PKP2
FZD6 SLC35E2B METTL3 DPY19L1P1 AUTS2 B4GALT3 ADTRP ZDHHC17 RPS29 CD200 BEX3 DNAH6

Gene list: BRD-K85908443
